# BRD-K68174511_torin-2_MCF10A_24_h_1.11_um

Organism: Homo sapiens
Source: Harmonizome dataset LINCS L1000 CMAP Signatures of Differentially Expressed Genes for Small Molecules
Set type: small molecule perturbation
Association: gene-small molecule associations by differential expression of gene following small molecule perturbation
Measurement: gene expression by L1000 assay

Increased expression (160):
FBXW4, NDRG1, CDK19, PROM1, SEMA3C, HBP1, SFXN3, APOD, EGFR, PNRC1, CCNG2, MAOA, ITGB5, CDKN1C, SERINC1, ATF4, SAT1, CBLB, SULT1A1, AHNAK2, LAMP2, WDR45, SPAG4, ADIRF, MARCHF2,
MTMR11, LMOD1, HSD17B11, CRYBG1, IFITM1, MAFF, KRT19, ITGA3, MZT2A, PHF20, RIOK3, GSN, TSC22D3, HDAC5, COL10A1, TGM2, MDK, KLHL24, SLC1A1, OPTN, MET, ANK3, NGRN, POLD4, MT1F,
EFNA1, GAA, SLC67A1, KYNU, ADH1B, CES1, CFD, MFGE8, VAT1, PLAU, NUPR1, LXN, GADD45B, IGFBP6, CST1, GPX3, RBKS, ORAI3, HLA-E, SERPINA3, EPS8, SORBS1, EPAS1, CTTN, MYO6,
ATP9A, CALCOCO1, NFE2L1, PDCD4, SLC35E2B, AREG, C14orf132, CRIP1, F13A1, VCAN, SNHG32, H2AC6, SYT17, BNIP3L, DEPP1, SYNE2, RRAS, SKAP2, MAP1B, IGBP1, IDS, SQSTM1, TPP1, LAMB3, ITGA10,
YPEL5, ABCC3, MARF1, PIK3IP1, LGALS3, GABARAPL1, STX1A, GCC2, FAXDC2, PTGIS, ERBB2, GPX4, CRYAB, SPOCK1, MGAT4B, FN1, NPDC1, PHKG2, MYH11, ITGBL1, GADD45A, SULF1, RARRES1, STC1, ITGB4,
NT5E, DNAJB2, FEZ1, ABHD4, RPS6KA2, CHRDL1, AMIGO2, KLHL21, GRN, TFPI2, GLUL, SOX4, TMC5, PPL, BTG1, GALC, LETMD1, SLC7A7, PLN, 1060P11.3, TFPI, PRSS8, LTBP3, SPATA20, IRS2,
SRPX, CIRBP, FAM50A, ISG20, DKK3, WDTC1, ZBTB16, FABP4, DHRS3, HOOK2

Decreased expression (145):
ATP5MC1, MCM7, NOP16, MYCBP, SRM, CXCL1, BLMH, GLIPR1, CDK1, RAD51, DBF4, CCNE2, POP5, SRSF3, PNP, ZWINT, LBR, MELK, TRA2B, QDPR, ECI2, PCLAF, MCM3, PARP2, MCM10,
ATP1B1, SDF2L1, MCM5, NUP107, HPRT1, TYMS, WT1, GINS1, ABHD10, TFDP1, LEF1, PPIF, IL1RN, TMX1, ELAVL1, FGFR3, CDC6, TFF3, MCM4, PAICS, DTL, FOSL1, MYBL2, CCND2, TUBB6,
PHGDH, RRM1, G3BP1, HNRNPAB, MSH2, SRSF1, USP1, ENO1, PSAT1, LMNB1, MAK16, DHFR, RANBP1, CCNA2, SKP2, SCGB1D2, POLE2, PSME3, DNAJC9, ADI1, LRRC59, MCM6, PFAS, RFC3, TMEM97,
PRPS1, RFC2, NASP, TFAM, KIF20A, PRC1, ATAD2, LIG1, ASF1B, CCT2, POLR3B, DNAJA1, ABCE1, HELLS, SHQ1, PRMT1, MCM2, TMPO, HMGB1, RFC4, MAD2L1, CDC7, HSPD1, LSM4, KIF18B,
CENPU, H4C3, BCLAF1, ALG8, CSE1L, VRK1, PBK, POLR3K, RRM2, UNG, DSCC1, NAA15, HSPA14, CTPS1, TK1, AURKA, PTTG1, PCNA, EXO1, TUBG1, RFC5, SHCBP1, MRTO4, EMX2, EZH2,
SUB1, FEN1, NUSAP1, GINS2, SCARB1, NOP56, H2AX, CDC25A, SCGB2A1, ANP32E, YRDC, PEG3, SNRPD1, IFRD2, NME1, BIRC5, MCAM, ADRB2, CDCA4, NOLC1
